# A549 DASATINIB 10NM 24H

Organism: Homo sapiens
Source: Enrichr library Sciplex Drug Perturbation Signatures 2025
Set type: genes differentially expressed after treatment with a drug or compound
Resource: https://jaspar.elixir.no/

Up-regulated or higher (500):
ABTB3, DIAPH3, RARRES1, CCNK, PFN1, RFX3, POLR2L, DPP9, ZNRF3, PSME1, HSD17B12, AKR1C2, TNPO3, RABL6, TXN2, APAF1, KPNA4, TAF1D, TACC1, KIF15, PSMB2, SMARCC1, CUX1, TM4SF4, PTPN14,
TLN1, MUC5AC, MUSK, PTGES3, GPD2, IRS1, GNB5, MYADM, PLCB4, GNPTAB, PRKAR2A, METTL8, MCM10, CAMK1D, HDAC1, ERC1, TSC22D1, NHP2, RNF215, BLVRB, HSD17B4, CLTB, KPNA1, SLX4IP, SH3RF1,
USP48, AEBP2, ARHGEF12, CAMK2D, HSPA9, RASEF, SOCS6, THSD4, DAND5, PGRMC2, STK38L, RPS17, BARD1, IGF2BP3, NOTCH2, ATXN7L3, MAP1B, AP3B1, COL5A2, VOPP1, DHDDS, RAB6A, UBAP1, ARHGAP11B, LARGE1,
RPS6KC1, SMG5, SYNJ2BP, STRBP, ABHD2, TRIM24, PDE10A, STIL, LYPLA1, ABI2, ATAD2, LRRFIP1, SETD7, PPP5C, VTI1A, PSMC3, AGAP1, GPX2, ZNF680, RPN2, ATE1, AP2S1, RBL1, TMSB10, AHNAK,
NPRL3, TP53, PDLIM5, IPO9, FMNL2, TENM3, CTSC, SNX2, CLCN7, SLC7A11, NUCKS1, ADNP, PIEZO2, WDR27, UHRF2, EIF4A1, MYH9, FBN2, QSER1, INPP5B, HDLBP, RNF157, HPS5, TKT, PPIG,
JPT1, KPNB1, SUMO2, KLHL5, CKAP4, CBX5, MAGI3, TFDP2, E2F3, USP53, PALLD, TMOD3, MYL6, FBXO34, SPATS2, RITA1, WBP4, RPL11, BRCA1, PTMA, RAB7A, MAML2, HP1BP3, CLDN2, IFT52,
BAIAP2L1, TAGLN2, HLCS, HNRNPUL1, MAP7D1, BLTP1, INSL4, RNF43, CLIP1, FAM120A, NFATC2IP, GAPDH, SYTL2, DZIP3, WWP2, RCOR1, ALDH3A1, VPS13A, KRT7, NLK, DLC1, GPS2, IGFBP4, ITSN1, DCTN4,
NUP155, LMNA, MGST1, UCK2, PIGL, PPA2, TMTC2, LRMDA, BDP1, ZC3H13, MBTD1, ZBTB20, TXNRD1, WDPCP, PUM1, PMEPA1, GSTP1, ARL3, ATXN7L1, SNF8, ADCY9, KIAA0319, RAPGEF2, POLA1, EGLN1,
SHLD2, AVEN, TSPAN6, GTF2F1, NFIB, GATAD1, HCFC1, NOLC1, SERPINB1, EDF1, BCAS3, UBE2G2, MON2, NDUFS4, POLR2E, KIF18B, CENPX, EYA4, TTLL10, MAP3K5, MTA3, MAP4, RBFOX2, KDELR1, GABRE,
RPL23, NR3C1, CPEB4, SFXN5, PARN, SYNE2, PCBD2, PPP2R2C, ARGLU1, YWHAZ, EEF2K, PIKFYVE, BCL2L1, ITM2B, COQ8B, MACF1, SIPA1L3, TEAD1, NASP, CD81, PDSS2, ACTN4, FCHO2, POLE2, PBX1,
NUP153, NDUFAF5, KRT18, USP7, LRRFIP2, HOXB7, CCDC150, DSCAM, DDX56, ANAPC16, TPK1, TGIF1, CHLSN, ANXA1, CCT3, MTMR10, TMPO, PEAK1, NAMPT, NUSAP1, PTK2, FGD6, PUM3, POLK, PTOV1,
RPL15, UBP1, TNFRSF21, BRCA2, AAK1, BCOR, SRSF4, ZNF292, MYO10, PTP4A2, BUD23, MLXIP, RGS3, KNTC1, ALDH1A1, NRIP1, PSMB1, GPAT3, BRI3BP, RPL26, PPP6R3, DGKG, NSMCE2, ID1, COPA,
RASA2, PTPRM, MCU, ZNF518A, FAM13B, CENPP, XPR1, KRT8, EFNA5, LDHB, MYO1E, CEP128, BTBD1, KIF18A, TBC1D5, WDR81, FANCI, RAB14, CUL3, ABHD12, EMC10, MGME1, CDKAL1, NAP1L4, TEX10,
ZFP64, R3HDM2, CHID1, HEATR5B, OS9, PDLIM1, LIMCH1, ANXA4, ARHGEF28, RPLP1, GALNT1, RNF4, BTBD7, BTG1, RPS6KB1, AKAP12, MLEC, MCPH1, SSRP1, SMAD2, HERC4, BRIP1, PUS7L, DUSP16, TROAP,
FAM107B, EIF4B, GRAMD1B, ARHGAP35, RPL27, WDR62, MANBA, ITFG1, CLINT1, RNF130, FTL, WASHC2C, SLC3A2, CREB3L2, ERI1, RRBP1, MARK3, TMEM160, ZFAND5, MLH1, NT5C, RASAL2, UBL4A, PHTF2, TOP2A,
CUEDC1, IL18, AMBRA1, INVS, CD99L2, PRKAA2, PKP2, CEP83, DIS3L, RPL28, ZKSCAN1, LSM4, BSG, CD2AP, WDR7, LURAP1L, VPS13B, HELLS, MTG2, ECE1, COX6A1, SERBP1, IFT172, SPIDR, CDK6,
PDE1A, PCYOX1, BPTF, HECTD4, BMPR1A, BCL9L, AGO3, RFWD3, HMGCS1, RNF19A, VEZT, SPPL3, UBC, BRD10, RPS6, SH3RF2, RPL38, RPL3, TCTN3, MYH10, MTREX, IMMP2L, UBE2D2, POLR1A, ELF3,
MB21D2, G2E3, PLCE1, FANCA, CTSD, STAU1, NRG2, HSPH1, DHCR7, RIC8B, LRIF1, USP14, GMPS, MPRIP, ZCCHC7, THADA, ZNF195, CKAP5, SUCLG2, SNX4, CPLX2, CRLF3, NCKAP5, ZNF281, SETD5,
ALDH3B1, SCGB2B2, MBD5, PARD3, PDE4B, NSD3, FBXO3, ZSWIM6, CSGALNACT1, SARM1, TUBD1, POGZ, PRKD2, CARMIL1, TJP1, MPG, DCBLD2, EZH1, NUP98, AKAP13, GNB1, SLC44A1, LPIN1, XRCC5, ACTG1,
AIG1, NCAPD2, ARK2N, ERC2, TPI1, RC3H1, S100A10, DNAJC9, USP43, ANP32B, KRT81, CTCF, CALR, AHNAK2, LAMA4, ACSL3, BMP6, AGR2, ANKS4B, SEPTIN11, IER5L, SDHA, PPP2R1A, PPP3CA, PPIB

Down-regulated or lower (500):
ZFAND3 TUBA1B PRAG1 DST DDX46 NR6A1 OSGIN2 GNAQ DNAAF9 PTPRA NVL GRAMD1A IGF1R MKLN1 BRAF TXNDC11 THRB TASOR2 EIF4G1 LARP1B ZNF609 AKR1C3 HIF1A MORF4L1 PRKCE
CRIM1 FNBP4 IGBP1 SPTBN1 MEGF9 SNRPG MLPH NPAS2 ZMYM2 SLC2A1 RNF103-CHMP3 JMJD1C UBE2H TRIM33 FNDC3B DYNC1LI2 TASOR G3BP2 FBXO17 ANKRD11 VIM SMG9 MTHFD1L GIGYF2 EGFR
POM121 MAPK6 TADA2A UPF3B USP34 SBNO1 MSRA ASH1L TET3 FBXW8 RAB1A LEPROT MAP3K21 YWHAE SHANK2 SLC6A6 ZNFX1 PLD5 CENPF PRKCA SOCS5 MAP7 SLC12A2 IL6ST PHF21A
SETD2 SPSB1 CLIP4 ZFAND6 RPL29 EML2 FAT1 PTGR1 MTCH2 RAP1B PITPNA GLB1 DEK BRD4 WWTR1 SEMA3C FZR1 SDC1 PDE4D CAPZB TGM2 STAT3 SCN8A APP PLD3
SGPP1 RPS19 CLIP2 B4GALT1 IRS2 PLS3 NUP160 TGFB1 LAMC1 TMED10 ARHGAP26 EXOC6B PPP1R21 GPRIN3 TMEM65 PIR GMDS SRSF11 PROCR SMIM44 FGFR1 EDARADD ADAM10 ATP1B1 CALU
FRAS1 ATXN10 KANK2 ACACA FAM222B SENP6 NBEA GTF2F2 PTPN12 C5 RPS18 HPCAL1 SNX14 GFPT1 TBC1D4 BIRC6 ARL15 GTF3C4 ULK4 TPM1 NAA15 EML4 TPM4 NRG1 RERE
TNFRSF10B UBQLN1 RPL8 GARNL3 CP DHX37 ADAM9 TTC17 NMT1 ASPH VAV3 DNAJC1 POTEF PCBP2 TRAPPC9 CTBP2 RPS14 PSPC1 TTBK2 P3H2 PTPN2 PCDH9 HIPK2 AURKA RRAS2
ZFP36L1 VPS41 MIDEAS GCNT2 LAMA5 PLPP1 CDS2 LPGAT1 USP9Y CPNE8 MGAT5 TMEM51 TOM1L1 DNAAF5 ERBIN GLIS3 LARP4B FAM168A DNAJC5 HSPG2 RHEB LMNB2 FADS2 SERPINE1 RTN4
ITGB4 FLNB DUSP4 RAB3GAP1 CADM2 RBM19 AQR IFT88 EHBP1 KDM5B GATAD2A PYGL LIMD1 DENND4C MACROD2 KDM7A LITAF ATXN3 ARL5B CACNA1D AGPAT5 JAG1 PICALM ZFHX3 TNKS2
GPCPD1 ARID4B RNASE3 BAZ1B SEL1L PPRC1 RPS3 LDHA GANAB CEP112 QRICH1 SERINC5 ZNF148 SLC47A1 NFX1 RSF1 MRPS34 SLC39A11 GCFC2 TFPI GNE ETFA ANTXR1 NFAT5 ANXA13
PKP4 GKAP1 SETBP1 ELL2 ZFR GALK2 FMN1 GRB10 RABGAP1L TRIP12 RTN3 TAOK3 ATP1A4 HSP90B1 DYM PPP1R12B NCOR1 PIP5K1A CRTC3 VPS54 PSEN1 LGSN RFX7 CHD8 EPB41
DSCAML1 CYP4F11 TLK2 NR4A1 AFG3L2 PPARA IPO7 CLASRP VIRMA URI1 P3H4 GSR NUFIP2 PHAF1 YWHAG STX8 MRTO4 MYLK SUGP2 MYOF VMP1 FN1 MRTFA USP32 ZCCHC10
GSPT1 LGR4 PACS1 PEX14 ABCC1 SIDT1 ZNF407 SH3D19 MTUS1 UBE2E3 TCF20 ARL6IP5 ATF7IP INO80 FRMD3 ITGAV LRP5 CSE1L STRN TGOLN2 MYO6 DOCK4 UBASH3B ZNF532 COMMD10
EIF1 RPAP2 RPS5 CNOT10 DCAF6 HNF1A TBC1D8 GOLGA4 CANX SLC4A4 ERBB3 NFE2L2 TALDO1 ARHGAP32 IFRD1 RFX2 HADHA HSP90AA1 GNPDA1 GPRC5A DENND1A CYP24A1 RABGAP1 AUP1 TUBA1C
DHX36 TMCC1 DMWD LRPPRC KIF13A NEO1 TIAM2 CALM1 ABL2 IARS1 SON NIPBL ARL8B GATAD2B PUS7 DAPK1 ITFG2 PAPPA DIP2B SPECC1 PUM2 ARSD CACNA2D1 XIAP CLNS1A
SMAD3 CHD9 ANP32A STK38 ETF1 CD151 NFIA RBM15 MYCBP2 N4BP2L2 CTNNA1 DENND4A AK1 GRB2 NRDE2 CNTNAP3B GPATCH8 STK24 GRB14 NCOR2 ACER3 STK39 MDM2 CYRIB PTER
TNRC18 UBA2 TM4SF1 SEPTIN6 YWHAQ ZBTB35 LTBR CD109 PERP ABCC3 RHOA LRP8 FBXL5 PRKAA1 NOSTRIN PCDHB16 TNPO1 OLA1 RPTOR MORF4L2 HDAC8 RPLP2 PER2 ATP11A APBB2
TWIST2 ITGA3 RALGAPA1 PRKN CPEB2 YBX3 AVL9 ERGIC3 UBR5 CLASP1 TBC1D22A LIN28B HNRNPU RNF213 ADAM17 TUT4 MED13 DIAPH2 ARID4A THSD7A EFTUD2 ZMYND8 TLK1 SMG1 HIP1
MUC5B SNX5 SCD ARHGEF3 TMEM87B ATRX GLS2 PCNX2 NUMB PITRM1 TNRC6A SLCO3A1 GART B4GALT5 PNKD SPRED2 GSK3B ELMOD3 NARS2 TANC2 PRKAG1 NINL TAMM41 KIF1B ANAPC11
KIF16B ENSA CAPN2 IP6K2 CCND1 RPS7 CDC42SE2 UBE2E2 SLC20A2 RNF145 NTN4 SPTAN1 TTC28 AKR1B10 RPL35 NCOA7 SLC35B4 TNS4 KTN1 CWC27 PLAUR HECW1 RPL4 CDC42BPA AHCYL2
